Gene list: CPC006 VCAP 6H-BRD-K89329876-40.0
Species: Homo sapiens
Database: Enrichr library LINCS L1000 Chem Pert
Set type: genes differentially expressed after treatment with a drug or compound
Resource: https://clue.io/

Up-regulated or higher (27):
ALDH9A1, CASKIN2, APEH, APOE, BLK, AURKA, CFAP68, GTF2E2, CLEC2B, HEBP2, PWP1, EPHA3, GPR22, CUL4B, REEP5, CCDC144A, HEMK1, ESR1, HUS1, ATP6V0A1, EID1, ATG12, PLCB3, PLS1, SMARCA4,
DHRS2, CACNA1I

Down-regulated or lower (36):
APBA1, WSB1, DSG2, DTX2, BATF, SMAD3, HBS1L, ACOX1, BLTP1, KRT5, ADK, IL22RA1, PRPF18, ADAM23, ETF1, ST8SIA3, DDX18, SPAG7, DCC, TAF1A, SMC3, FOLH1, ATP2A3, IDS, CACYBP,
GMDS, CYP51A1, IL12A, COPS8, KIAA0509, LILRB3, CALY, SLC14A2, BCKDHB, RAD50, BAG3
